Gene list: CPC009 HEPG2 6H-BRD-K17023947-10.0
Species: Homo sapiens
Database: Enrichr library LINCS L1000 Chem Pert
Set type: genes differentially expressed after treatment with a drug or compound
Resource: https://clue.io/

Up-regulated or higher (53):
EIF3M, H4C4, SMYD3, JPT2, CRBN, AQP1, ATP5F1D, ITGA8, METTL4, ALMS1, CA4, CACNG4, ACO2, LAP3, CEBPD, BAIAP3, DICER1, CCDC59, CD4, PRCP, AFF1, KCND3, ALDOC, SMNDC1, ATP1A1,
BAHCC1, ARHGAP35, GLP2R, CD3G, SLC5A6, CASQ1, AGK, C11orf71, CHD8, BCLAF1, CDK12, RPAP1, ATP5MJ, C10orf95, ABCD3, REX1BD, CARMIL1, NABP1, CDC14B, APBB2, ARL6IP1, HOMER2, NOC2L, CD6, UTP14A,
CEP72, FLJ42627, PTPRO

Down-regulated or lower (15):
BIN3-IT1 KAT8 SLC22A1 SIKE1 IPO7 TOX4 RFPL2 SRC CLIP1 FKBP14 CYP2R1 CDK1 PCM1 CDC45 IRF5
